# AA-62-XS38_0.01uM

Organism: Homo sapiens
Source: Harmonizome dataset NIBR DRUG-seq U2OS MoA Box Gene Expression Profiles
Set type: drug perturbation
Association: gene-drug perturbation associations by differential expression of gene following drug perturbation
Measurement: gene expression by RNA-seq

Dose=0.01uM, Thioridazine, Dopamine D2 Antagonists targeting DRD2 (Novartis, 5452)

Increased expression (1):
TMEM258

Link: https://pubchem.ncbi.nlm.nih.gov/compound/5452
